Type 1 diabetes mellitus C0011854 mouse GSE2254 sample 204
Mus musculus, Enrichr library Disease Perturbations from GEO

Study: GSE2254
Set type: genes differentially expressed in disease samples or models against controls
Resource: http://www.ncbi.nlm.nih.gov/geo/

Up-regulated or higher (400):
1110004F10Rik, 9530068E07Rik, Acp5, Actg1, Actr3, Adsl, Akr1a1, Alas1, Aldoa, Amy2a4, Anapc5, Anp32b, Anxa2, Anxa4, Anxa5, Ap1ar, Apoe, App, Arf1, Arf4, Arl6ip5, Asns, Atf4, Atp1b3, Atp5f1a,
Atp6v0b, Atp6v0c, Atp6v1a, Atp6v1b2, Atp6v1g1, AU020206, B2m, Bcap31, Becn1, Bgn, Brox, C1qa, C1qc, C1ra, C3, C4a, Cbfb, Ccdc6, Ccl2, Ccl5, Ccnl2, Cct4, Cd14, Cd164, Cd47,
Cd63, Cd74, Cd93, Cdc42, Cdkn1a, Cebpd, Cela1, Chgb, Chordc1, Clic4, Clptm1l, Cltc, Clu, Cnn3, Col4a1, Cops6, Cp, Cpe, Csde1, Cstb, Ctnnb1, Ctps1, Ctsa, Ctsb, Ctsd,
Ctsh, Ctsl, Ctss, Ctsz, Cul1, Cxcl1, Cxcl10, Cxcl5, Cxcl9, Cyba, Cyc1, Cytip, Dcn, Ddit4, Ddx39b, Degs1, Dmbt1, Dnaaf10, Dnaja1, Dscaml1, Dusp2, Dynll1, Eef1a1, Eef2, Ei24,
Eif1, Eif3c, Eif3g, Eif4a2, Eif5, Elovl5, Eng, Erdr1x, Erp44, Errfi1, Etnk1, Fabp5, Fam120a, Fkbp1a, Fkbp5, Fndc3a, Fth1, Ftl1-ps2, G6pc2, Gaa, Gabarap, Gabarapl1, Gapdh, Gatm, Gbp2,
Gbp3, Gbp7, Gcg, Gdi1, Ggta1, Gimap4, Glipr2, Gm10845, Gm11847, Gm14326, GM19558, Gnai3, Gnas, Grina, Gtf2b, Gzmb, H2-D1, H2-K1, H2-K2, H2-M2, H2-Q7, H2-T11-ps, H2-T22, H3f3b, Hadhb,
Hbs1l, Hif1a, Hmgn1, Hp, Hpcal1, Hprt1, Hsbp1, Hsp90aa1, Hsp90ab1, Hspa5, Hspa8, Hspa9, Hspd1, Hsph1, Htra1, Iapp, Id2, Ifi211, Ifi27, Ifi30, Ifi35, Ifi47, Ifitm3, Igtp, Iigp1,
Il18bp, Il1b, Il1rn, Il4i1b, Ins1, Ins2, Irf1, Irf8, Irf9, Irgm1, Irgm2, Itgb1, Itm2b, Itm2c, Jtb, Kdelr1, Krt7, Krtcap2, Lamp1, Lamp2, Laptm4a, Laptm4b, Ldha, Lgals3bp, Litaf,
LOC100043921, LOC100504882, Lrba, Ly6a, Ly6c1, Ly6e, Lyz2, Man2a1, Manf, Marchf5, Marcks, Mcfd2, Mettl9, Mfge8, Mfsd1, Morf4l1, Morf4l2, Mpeg1, Mrfap1, Mt1, Psap, Mthfs, Myl12a, Nampt, Nckap1,
Ndfip1, Ndrg1, Ndufa9, Ndufv1, Nek7, Nfe2l2, Nfkb1, Nono, Npc2, Npm1, Nras, Nucb2, Nucleolin, Nupr1, Ociad1, Odc1, Ostc, Ostf1, Pabpc1, Park7, Pcbp1, Pcnp, Pcsk2, Pdia6, Peg3,
Pgam1, Pgk1, Pigr, Pla2g7, Pld3, Plin2, Pnliprp2, Pnp, Polr2g, Polr2m, Ppa1, Ppia, Ppp3r1, Prdx1, Prdx5, Prkar1a, Prss1l, Prss2, Psma3, Psma5, Psma6, Psmb10, Psmb4, Psmb8, Psmb9,
Psmc2, Psme2, Ptma, Ptp4a3, Ptpn1, Pttg1ip, Rab18, Rab5if, Rabac1, Rac1, Ran, Rars1, Rbbp7, Rbm8a, Rdx, Reg1, Reg2, Reg3a, Reg3b, Reg3g, Resp18, Rnasek, Rnaset2a, Rnf14, Rnf181,
Rpl10, Rpl28, Rpl3, Rpl6, Rpl7a, Rpn2, Rps2, Rps26, Rsrp1, Rtn4, Saa3, Samhd1, Sar1a, Saraf, Sat1, Scamp3, Scarb2, Scg2, Scg3, Scg5, Sdcbp, Sec11a, Sec61a1, Selenof, Selenot,
Serp1, Serpina10, Serpina3g, Serpina3n, Serpinb9, Serping1, Serpinh1, Spp1, Shisa5, Slc25a36, Slc38a4, Slc3a2, Slc50a1, Slfn2, Snx10, Snx3, Snx4, Snx6, Sod2, Sparc, Spop, Sqstm1, Srrm1, Srsf2, Ssr2,
Ssr3, Sst, Stat1, Stat3, Stx12, Sumo3, Susd6, Tap2, Tapbp, Tgtp1, Timm23, Timp1, Tmed2, Tmed3, Tmed4, Tmem123, Tmem165, Tmem176a, Tmem176b, Tmod3, Tmx1, Tpm1, Tpm4, Tram1, Trim28,
Trp53inp2, Tspo, Tuba1b, Tuba1c, Tubb5, Twsg1, Txn1, Uba1, Uba5, Ubb, Ubc, Ubd, Ube2b, Unc50, Uqcrq, Vcam1, Vmp1, Wars1, Xbp1, Ybx1, Ywhag, Ywhah, Ywhaq, Zfp36l2, Zwint

Down-regulated or lower (200):
Acaa1a, Acaa2, Actb, Ahcy, Akirin2, Amy2a5, Apoa1, Apoa4, Arhgap45, Arhgdib, Atp5c1-ps, Atp5if1, Atp5mj, Atp5mk, Calm1, Calml4, Ccnd2, Ccr6, Cd19, Cd24a, Cd3g, Cd48, Cd52, Cd53, Cd79b,
Cdc20, Cdc42se1, Cel, Cela2a, Chd4, Chga, Ckb, Cks2, Clps, Coro1a, Cox7c, Csprs, Ctrl, Cuzd1, Cyp21a1, Cyp3a11, Ddc, Ddx6, Dstn, Eif3m, Epn1, Ero1b, Ewsr1, Fabp1, Fabp2,
Fam107b, Fh1, Fkbp1b, Ggh, Gltp, Gm11353, Gm15772, Gm6570, Gnl1, Gpd2, Grcc10, Grin2c, Gsk3a, Gsto1, H2-Aa, H2-Q1, H2ac6, H3c14, Hadh, Hba-a1, Hbb-b1, Hsd17b11, Igh-VJ558, Ighg1, Igkc,
Igkv12-46, Igkv6-15, Igkv6-23, Iglc2, Il1r1, Inpp4a, Itpkb, Jchain, Jund, Klk1, Klk1b1, Klk1b22, Klk1b5, Klk1b9, Krt20, Lgals4, LOC381765, LOC67527, Lsp1, Ltb, Ly86, Macf1, Med27, Mef2d, Mela,
Mia2, Midn, Mllt3, Ms4a1, Mag, Muc13, Muc17, Mxd3, Myh9, Myl12b, Napsa, Nav2, Ndufa5, Ndufs2, Nomo1, Or2h1b, Pdc, Pdcd4, Pfn1, Phxr5, Pigk, Pla2g4f, Plk3, Pnliprp1, Ppp1r18,
Ppy, Prkd2, Prlr, Prss3b, Ptprcap, Pura, Rac2, Rbfox2, Rflnb, Rpl10a, Rpl18, Rpl21, Rpl22l1, Rpl23a, Rpl34, Rpl37, Rpl37a, Rpl41, Rpl5, Rpl7, Rpl8, Rplp0, Rps10, Rps11, Rps13,
Rps15a, Rps17, Rps18-ps6, Rps23, Rps24, Rps27a, Rps27rt, Rps28, Rps3, Rps4x, Rps5, Rps6, Rps7, Rxrb, Sct, Sem1, Slc2a2, Slpi, Smarcc1, Smc4, Snrpd2, Sprr2a1, Sprr2e, Sprr2i, Srst,
St8sia4, Surf4, Sycn, Sytl4, Tff2, Tff3, Tmem119, Tmem70, Tmsb4x, Tomm7, Top1, Tpt1, Tradd, Trav9d-3, Try10, Try5, Twist2, Tyms-ps, Ugdh, Ugt1a10, Uqcrh, Use1, Zc3h3, Zfr, Zg16
